# LJP006 MDAMB231 3H-AZD-7762-10

Organism: Homo sapiens
Source: Enrichr library LINCS L1000 Chem Pert
Set type: genes differentially expressed after treatment with a drug or compound
Resource: https://clue.io/

Up-regulated or higher (61):
- RGS2 (regulator of G protein signaling 2)
- CYTIP (cytohesin 1 interacting protein)
- RDH11 (retinol dehydrogenase 11)
- IKBKE (inhibitor of nuclear factor kappa B kinase subunit epsilon)
- CHL1 (cell adhesion molecule L1 like)
- NAMPT (nicotinamide phosphoribosyltransferase)
- DHCR7 (7-dehydrocholesterol reductase)
- CCNF (cyclin F)
- CXCL5 (C-X-C motif chemokine ligand 5)
- PRUNE2 (prune homolog 2 with BCH domain)
- CD48 (CD48 molecule)
- DUSP1 (dual specificity phosphatase 1)
- PDZK1IP1 (PDZK1 interacting protein 1)
- OLFM1 (olfactomedin 1)
- TNS1 (tensin 1)
- HMGCS1 (3-hydroxy-3-methylglutaryl-CoA synthase 1)
- SCD (stearoyl-CoA desaturase)
- BID (BH3 interacting domain death agonist)
- TSC22D3 (TSC22 domain family member 3)
- LCN2 (lipocalin 2)
- AKR1B10 (aldo-keto reductase family 1 member B10)
- CSF2RB (colony stimulating factor 2 receptor subunit beta)
- AURKA (aurora kinase A)
- SNAP25 (synaptosome associated protein 25)
- BASP1 (brain abundant membrane attached signal protein 1)
- SQLE (squalene epoxidase)
- NIBAN1 (niban apoptosis regulator 1)
- CCL20 (C-C motif chemokine ligand 20)
- FTH1 (ferritin heavy chain 1)
- RGS1 (regulator of G protein signaling 1)
- SUSD4 (sushi domain containing 4)
- INSIG1 (insulin induced gene 1)
- RASSF2 (Ras association domain family member 2)
- ZNF331 (zinc finger protein 331)
- AQP9 (aquaporin 9)
- DAPK1 (death associated protein kinase 1)
- LOC100505650
- MSMO1 (methylsterol monooxygenase 1)
- KIF2C (kinesin family member 2C)
- IL1R1 (interleukin 1 receptor type 1)
- TXNIP (thioredoxin interacting protein)
- SOX4 (SRY-box transcription factor 4)
- CXCL2 (C-X-C motif chemokine ligand 2)
- NFKBIA (NFKB inhibitor alpha)
- NFIL3 (nuclear factor, interleukin 3 regulated)
- SLPI (secretory leukocyte peptidase inhibitor)
- C5AR1 (complement C5a receptor 1)
- DHCR24 (24-dehydrocholesterol reductase)
- GRIA2 (glutamate ionotropic receptor AMPA type subunit 2)
- HMGCR (3-hydroxy-3-methylglutaryl-CoA reductase)
- FADS1 (fatty acid desaturase 1)
- LDLR (low density lipoprotein receptor)
- ARID5B (AT-rich interaction domain 5B)
- DDIT4 (DNA damage inducible transcript 4)
- CD74 (CD74 molecule)
- IL6R (interleukin 6 receptor)
- ZFP36 (ZFP36 zinc finger CCCH-type)
- HERPUD1 (homocysteine inducible ER protein with ubiquitin like domain 1)
- GAS1 (growth arrest specific 1)
- HOXA5 (homeobox A5)
- EXOSC4 (exosome component 4)

Down-regulated or lower (94):
ADIRF, ADORA2B, ADRB2, ANK3, ARHGDIB, BIK, BMP4, CCN2, CCNB1IP1, CCND1, CD24, COMP, CRABP2, CST1, CXCL10, CXCL14, CXCR4, DKK1, DKK3, DNAJC12, DNM1L, DUSP6, EFHD1, EFNB2, EGR2,
EMP1, ENC1, EPCAM, EPHA2, ETS2, F2RL1, FOSL1, FOXC1, FZD7, GABRP, GAL, GCH1, GDF15, GNAI1, GPX2, HBEGF, HES1, HMGA2, HOXA10, ID1, ID3, ID4, IER3, IFI27, ITGA6,
JAG1, JUN, KCNN4, KLF10, KRAS, KRT18, LAP3, MAP7, MFAP2, MYC, NEBL, NET1, OLFML2A, PCK1, PCSK6, PHLDA1, PHLDA2, PLAT, PLAU, PLAUR, PMAIP1, PRSS3, PTPN12, RFTN1, S100A2,
SDC4, SELENBP1, SERPINB5, SERPINI1, SLC20A1, SLC3A1, SMAD7, SNAI2, SOX11, SOX9, SPATS2L, SPRY2, STX1A, TM4SF1, TOX, TOX3, TPD52, VAMP8, VGLL4
